# Dimethyl fumarate_A549

Organism: Homo sapiens
Source: Harmonizome dataset Tahoe Therapeutics Tahoe 100M Perturbation Atlas
Set type: drug perturbation
Association: gene-drug perturbation associations by differential expression of gene following drug perturbation
Measurement: gene expression by RNA-seq

Dimethyl fumarate perturbation in A549 cell line (Tahoe Therapeutics)

Increased expression (100):
PDE4D, ARHGAP26, FNDC3B, PDE10A, SMAD3, SPTBN1, GRB10, NRIP1, STAT1, TBC1D8, IMMP2L, UACA, AUTS2, MSN, ITGA2, TGM2, EPAS1, MCL1, ITGB5, CYP24A1, RNF213, GBE1, DGKD, CMIP, SERPINE1,
DOCK5, HIF1A, KLF7, DDX60L, PDE8A, GPRC5A, PTPRJ, ANGPTL4, THSD4, OSMR, TFPI, RTN4, KYNU, EGFR, PITPNC1, MAML3, CCNL1, GPC6, GPRIN3, LAMA5, NPC1, MYO1B, EFNA5, WWOX, SLC6A6,
NR3C1, PRKCE, VCL, EIF2AK2, PPFIBP1, RIGI, GPCPD1, PSD3, DSCAM, RAD51B, MYH9, KIRREL3, RIN2, FLNB, SHB, DUSP5, C1D, PRELID2, SP3, ASPH, PDE4B, TNS1, UBE2E2, BCL2L1, PTPN12,
OAS3, AXL, UBE2E1, HSPA8, PLOD2, PFKFB3, FAM13A, TRIM25, ANKRD11, FGD6, STC1, PNPT1, ANO6, SH3KBP1, PHLDA1, TBC1D5, SLC38A2, CEMIP, KDM7A, GRAMD1B, ADAM17, EGR1, SMYD3, RPL3, ECPAS

Decreased expression (100):
- FTL (ferritin light chain)
- GAPDH (glyceraldehyde-3-phosphate dehydrogenase)
- TMSB10 (thymosin beta 10)
- ACTG1 (actin gamma 1)
- VIM (vimentin)
- RPLP1 (ribosomal protein lateral stalk subunit P1)
- RPS6 (ribosomal protein S6)
- PTMA (prothymosin alpha)
- RPS19 (ribosomal protein S19)
- TPT1 (tumor protein, translationally-controlled 1)
- EIF1 (eukaryotic translation initiation factor 1)
- RPS16 (ribosomal protein S16)
- NAP1L1 (nucleosome assembly protein 1 like 1)
- RPS24 (ribosomal protein S24)
- S100A6 (S100 calcium binding protein A6)
- S100A10 (S100 calcium binding protein A10)
- ANXA2 (annexin A2)
- RPL23 (ribosomal protein L23)
- RPL26 (ribosomal protein L26)
- RPS27A (ribosomal protein S27a)
- KRT81 (keratin 81)
- RPL12 (ribosomal protein L12)
- TKT (transketolase)
- HSPA5 (heat shock protein family A (Hsp70) member 5)
- HSP90B1 (heat shock protein 90 beta family member 1)
- RPLP0 (ribosomal protein lateral stalk subunit P0)
- RPS8 (ribosomal protein S8)
- KDM3A (lysine demethylase 3A)
- ARIH1 (ariadne RBR E3 ubiquitin protein ligase 1)
- RPL19 (ribosomal protein L19)
- RPS5 (ribosomal protein S5)
- KRT7 (keratin 7)
- RPL8 (ribosomal protein L8)
- RPS3 (ribosomal protein S3)
- UBC (ubiquitin C)
- BHLHE40 (basic helix-loop-helix family member e40)
- RACK1 (receptor for activated C kinase 1)
- ALDH1A1 (aldehyde dehydrogenase 1 family member A1)
- HSPD1 (heat shock protein family D (Hsp60) member 1)
- USP3 (ubiquitin specific peptidase 3)
- NPM1 (nucleophosmin 1)
- RPL35A (ribosomal protein L35a)
- CANX (calnexin)
- RPL31 (ribosomal protein L31)
- RPS13 (ribosomal protein S13)
- KCTD9 (potassium channel tetramerization domain containing 9)
- RPL37A (ribosomal protein L37a)
- PKM (pyruvate kinase M1/2)
- RPLP2 (ribosomal protein lateral stalk subunit P2)
- RPL18 (ribosomal protein L18)
- RPL32 (ribosomal protein L32)
- ZCCHC7 (zinc finger CCHC-type containing 7)
- RPL34 (ribosomal protein L34)
- SLC38A1 (solute carrier family 38 member 1)
- HNRNPU (heterogeneous nuclear ribonucleoprotein U)
- RPS17 (ribosomal protein S17)
- RPS21 (ribosomal protein S21)
- RPL28 (ribosomal protein L28)
- RPL36A (ribosomal protein L36a)
- AHNAK (AHNAK nucleoprotein)
- VDAC1 (voltage dependent anion channel 1)
- MORF4L2 (mortality factor 4 like 2)
- TAF1D (TATA-box binding protein associated factor, RNA polymerase I subunit D)
- RPS23 (ribosomal protein S23)
- ZSWIM6 (zinc finger SWIM-type containing 6)
- HSP90AB1 (heat shock protein 90 alpha family class B member 1)
- SF3B2 (splicing factor 3b subunit 2)
- RPL11 (ribosomal protein L11)
- RPS11 (ribosomal protein S11)
- FBL (fibrillarin rRNA 2'-O-methyltransferase)
- AKR1C2 (aldo-keto reductase family 1 member C2)
- RAB1A (RAB1A, member RAS oncogene family)
- COXFA4L3 (cytochrome c oxidase associated subunit FA4L3)
- PABPC1 (poly(A) binding protein cytoplasmic 1)
- KRT18 (keratin 18)
- ERO1A (endoplasmic reticulum oxidoreductase 1 alpha)
- MT2A (metallothionein 2A)
- KPNB1 (karyopherin subunit beta 1)
- RPS12 (ribosomal protein S12)
- RPL7A (ribosomal protein L7a)
- UBA2 (ubiquitin like modifier activating enzyme 2)
- RSL1D1 (ribosomal L1 domain containing 1)
- RPL27A (ribosomal protein L27a)
- RPS14 (ribosomal protein S14)
- PFN1 (profilin 1)
- IARS1 (isoleucyl-tRNA synthetase 1)
- RPL7 (ribosomal protein L7)
- TPM4 (tropomyosin 4)
- PGK1 (phosphoglycerate kinase 1)
- RPS27 (ribosomal protein S27)
- EIF4A1 (eukaryotic translation initiation factor 4A1)
- RPL38 (ribosomal protein L38)
- FBXL2 (F-box and leucine rich repeat protein 2)
- NOP58 (NOP58 ribonucleoprotein)
- YWHAE (tyrosine 3-monooxygenase/tryptophan 5-monooxygenase activation protein epsilon)
- LDHB (lactate dehydrogenase B)
- HMGA1 (high mobility group AT-hook 1)
- RPL5 (ribosomal protein L5)
- TMSB4X (thymosin beta 4 X-linked)
- SPAG9 (sperm associated antigen 9)
